Gene list: Atorvastatin-300 mg/kg in Corn Oil-Rat-Skeletal muscle-5d
Species: Rattus norvegicus
Database: Enrichr library DrugMatrix
Set type: genes differentially expressed in rat or human cells and tissues after a compound
Resource: https://ntp.niehs.nih.gov/drugmatrix/

Up-regulated or higher (255):
Btbd1, Pxmp4, Tsc22d1, Rere, Rps8, Usp2, Acaa2, Sdhb, Atp5mc2, Ikzf5, Phlda3, Pdk4, Emc3, Emc2, Ltap1, Mgp, Cs, Pcbp4, Cdv3l1, Golga4, Il15, Thbs4, Araf, Ipo13, Cbfb,
Per1, Kpna3, Trappc13, Ptp4a3, Camk2b, Echs1, Wdr45, Hadhb, Atg101, Cox8b, Fkbp5, Sgcb, Anp32e, Rtn2, Tspan8, Tmem82, Vdac2, Tns1, Hspa8, Tcea3, Ubl3, Smad5, Ppm1a, Pik3ip1, Adhfe1,
Mtdh, Pnpla2, Sar1b, Psme4, Klf15, Slc38a3, Mrps23, Orai1, Eif5b-ps1, Plec, Glul, Klhl5, Ndufs6, Mrpl9, Kdelr1, Selenow, Slc2a4, Med25, Retsat, Card19, Chd7, Lgalsl, C20h6orf136, Ucp3, Txnip,
Rps20, Obscn, Akr1c14, Vezt, Apoo, Pkig, Urgcp, Cd36, Pabir1, Ipo7, Rmnd5a, Arrdc2, Ivd, Bag6, Mustn1, Rangrf, Ppp1cb, Ypel3, Acox1, Rrp7a, Churc1, Scnm1, Sult1a1, Psma6, Crot,
Nudt4, Nudt7, Cul3, Mcee, Agl, Pfkm, Klhl41, Tpd52l1, Gyg1, Acsl4, Mybpc1, Mllt6, Acadvl, Ctdsp1, Nomo1, Scn1b, Rnf139, Commd8, Mrpl41, LOC100125365, Vps51, Myot, Cisd1, Lamp1, Mylk2,
Pgm1, Acads, Nrbp2, Hectd1, Pgap6, Wbp1l, Rab11b, Klhdc3, Adora3, Actn2, Nap1l1, Sesn1, Decr1, Ankrd9, Mlycd, Mrps35, Bckdk, Exosc5, Mybpc2, Klf9, Egln1, Acat1, Ddx24, Cops6, Vamp5,
Coq10a, Plaat3, Pacc1, Aldh6a1, Nnt, Tnni2, Abi3bp, Tln2, Nap1l4, Pts, Kgd4, Hadh, Etfb, Wbp2, Ccz1, Tcp11l2, Mfn2, Ppp1r3c, Cpt2, Hibadh, Lias, Vdac3, Ybx3, Cyp4b1, Msrb1,
Cacna1s, Hmga2, Npm1, Ltn1, Acadl, Cpt1b, Eif2s1, Creg1, Rpl10, Psmd2, Slc25a33, Tcp1, Vezf1, Gpcpd1, Acadm, Nol3, Ampd1, Pdp1, Tmt1a, Txlnb, Ip6k1, Actr10, Herpud1, Mrps30, Smyd2,
Sypl1, Osgin1, Rbm39, Hrc, Srsf5, Bach1, Ube2b, Ppm1b, Clk4, Rab21, Rpl6, Use1, Cpd, Bhlhe41, Oser1, Retreg1, Plpp7, Maf1, Chac1, Tmbim6, Dgat2, Pccb, Marchf6, Gnpat, Spsb1,
Pxmp2, Ckm, Rpl23, Sorbs1, Eif4ebp1, Arl8b, Sert1, Acsl1, Kcna2, Pfkfb1, Fnbp4, Cox6a2, Ppp1r1a, Mss51, Selenbp1, Oxa1l, Gypc, Eci3, R3hdm1, Zc3h15-ps3, Actn3, Gpihbp1, Nop53, Crat, Son,
Gmpr, Pde4dip, Adamtsl4, Pmpca, Kmt2b

Down-regulated or lower (344):
Abcb6 Abra Ackr3 Acta2 Actl6a Acyp1 Ahdc1 Akr1a1 Akr1b1 Akt1 Alkbh3 Anapc5 Ankrd10 Anxa1 Anxa5 Apln Apoe Arf4 Arhgap18 Arid2 Arl6ip5 Armcx3 Atp5f1c Atp5f1d Atp5mc1
Atp5mc3 Atp5pb Atp5po Atp6v1a Babam2 Bag2 Bin1 Bmal1 Bola3 Bpgm Bpnt1 Bsg Btg2 Bzw1 Bzw2 Ca3 Cacna2d1 Cacng1 Calm2 Cav1 Cav3 Cavin1 Cavin3 Ccdc80 Ccl6
Cd63 Cd74 Cdc42 Cdh13 Cdkn1c Cebpd Cept1 Cfl1 Chordc1 Ckap5 Cltc Cnn3 Coa5 Col14a1 Col1a1 Col4a1 Col4a5 Col5a1 Col5a3 Col6a1 Col6a3 Cope Cox14 Cox5a Cox7b
Cpa1 Cryab Cstb Ctnnal1 Cxcl12 Cxxc5 Cycs Dcn Ddit4l Depp1 Dffa Dhrs7c Dlat Dnajc15 Dnpep Dscc1 Dstn Dus1l Dusp7 Dync1i2 Dynll1 Dyrk2 Eef1b2 Eef1g Ehd2
Eif2s2 Eif4a1 Eif4e2 Eln Emc10 Fam174a Fam89b Fam98a Fbxw11 Fcna Fermt2 Fhl1 Fitm1 Fkbp1a Flna Fos Fth1 G0s2 Gadd45a Gadd45gip1 Gamt Gask1b Glod5 Gpc1 Hacd1
Hbs1l Hcfc1r1 Hhatl Hmgn3 Hopx Hspa5 Hspb6 Hspb8 Hspe1 Htra1 Igfbp5 Immt Iqsec2 Isca1 Itga7 Itgb1bp2 Itm2c Jade1 Klc1 Klf4 Pnp Kmt5a Lamtor1 Laptm4b Ldb3
Ldha Ldhal1 Lgals1 Lmcd1 Lmod2 LOC685548 LOC685883 LOC690109 Ltbp4 Macrod1 Maged2 Mapk6 Marcks Mast4 Mavs Mbd3 Mdh2 Memo1 Mfap5 Micos10 Mknk1 Mlip Mllt3 Mmp2 Mpc1
Mrpl17 Mrpl42 Mrpl45 Mrps16 Mrps24 Myadm Mybph Myh11 Myh9 Myl3 Ndufa10l1 Ndufaf8 Ndufb10 Ndufb11 Ndufb2 Ndufb5 Ndufb7 Ndufb8 Ndufv2 Nedd4 Nexn Nid2 Nlgn2 Nme2 Nnat
Nrep Ntmt1 Nup155 Ola1 Osbpl9 Ostf1 Pacsin3 Palm2akap2 Pcolce Pdk2 Pdlim1 Pgam1 Pgk1 Pgp Phkg1 Phpt1 Plcd4 Plpp3 Popdc1 Popdc2 Postn Ppa1 Ppp2r5c Prdx2 Prepl
Prph Prr13 Prxl2b Psma2 Psmb3 Psme1 Psme2 Raly Ran Rarres2 Rbis Rcn3 Rexo2 RGD1561181 Rgs5 Rhoa Rhoc Rnpep Rpl10a Rpl39 Rps19 Rps3a Rpsa Rrad Rraga
RT1-Da Rtl8a Rufy1 Rxrg S100a16 S100a4 Sae1 Samm50 Sdhd Selenof Serf2 Serp1 Serpinh1 Sh3bgr Sike1 Six1 Slc16a3 Slc25a25 Slc25a3 Slc25a30 Slc25a4 Slc4a1ap Slco2b1 Smarcd3 Smim7
Smtnl2 Snrnp27 Snrpb Snw1 Snx3 Sod2 Sparc Sparcl1 Spop Ssr2 Stac3 Stat3 Stbd1 Stmn1 Sub1 Sumo3 Tagln Tagln2 Tardbp Tceal9 Tfrc Tigar Timm10 Timm13 Tjap1
Tle5 Tmed10 Tmed9 Tmem100 Tmem11 Tmem134 Tmem14c Tmem256 Tmem263 Tmem38a Tmem50a Tnfrsf12a Tnfsf12 Tomm22 Tpm1 Tpm2 Tpm4 Tppp3 Tpt1 Trim35 Trim72 Tsc22d4 Tspan12 Ttn Tuba1b
Tubb4b Txn1 Tyrobp Ube2f Ugp2 Uqcc2 Uqcrh Uso1 Vegfa Vim Wdr1 Wdr83os Wls Wsb2 Xirp1 Xpo7 Ywhah Zeb1 Zfp36
